Organism: Homo sapiens
Source: Harmonizome dataset LINCS L1000 CMAP Chemical Perturbation Consensus Signatures
Set type: small molecule perturbation
Association: gene-small molecule associations by differential expression of gene following small molecule perturbation
Measurement: gene expression by L1000 assay

Increased expression (14):
CTNND1, ADAMTS3, YTHDF1, TAF4, MAMLD1, TRAPPC14, TPPP, TAF15, HMGB3, XIC, KCNJ4, TOPBP1, FLRT3, CYP2A13

Decreased expression (14):
HSD17B10, QDPR, GALNT8, KRT35, RPS5, RPL11, PSMD4, RPLP0, SERPINB7, ZDHHC3, TSPAN4, ABCC8, CABYR, AGMAT

Set: BRD-K97281677
